LJP006 HA1E 24H-alvocidib-10
Homo sapiens, Enrichr library LINCS L1000 Chem Pert

Set type: genes differentially expressed after treatment with a drug or compound
Resource: https://clue.io/

Up-regulated or higher (212):
ARHGEF9, ADH1B, CHI3L1, ADA2, CCL20, EPHX1, HTRA1, CTSC, VWA5A, GSAP, CXADR, ENPP2, AKR1C3, NMU, CCRL2, CPE, MXRA5, C3, CADM1, ST18, IFITM1, MAGI2, MDK, H1-2, P2RY13,
GM2A, COL21A1, PTPRC, RNF128, CDH1, IDO1, GPM6A, LAMP2, APOC1, DKK3, FCGR1BP, ITFG1, NR1H3, CDC50B, COL10A1, PDGFRA, MS4A4A, DUSP4, CCL8, IL1B, SPARCL1, LDB2, METRN, PTN, CXCL10,
CYB561, PCOLCE2, SERPINA1, ESR1, SFRP4, CXCL9, CCL4, TYROBP, CPM, IL13RA2, CYBB, EXPH5, ARHGAP32, MEIS2, CD84, GPR37, THY1, COL6A3, ADAMDEC1, PLVAP, CFD, COL6A1, THBS2, HLA-DQA1, NEBL,
IFITM3, MAN1C1, BLNK, FEZ1, SERPINF1, AQP1, COL11A1, COL3A1, COL6A2, ADIRF, IGSF6, PARM1, EMP1, RGS16, TMEM158, CCL5, TMEM231, HSD11B1, PRKAR2B, CD300A, ITM2A, CTSK, FOLR1, RGS1, NT5E,
F13A1, RARRES2, ISYNA1, SDC1, MEF2C, CA2, COL5A2, PPT1, ABCG1, TF, KIF5C, CP, LTBP1, C1QA, MMP12, IDS, CTSZ, LAPTM5, TIMP3, COL4A6, CD9, PLPPR4, SLC6A8, SULF1, ADD3,
SERPINA5, EIF5A, TSPAN13, SERPINA3, SIDT1, GPC4, RCAN2, EFHC2, TMEM47, TREM2, SLAMF8, COL1A2, ALDH5A1, SCG5, DPT, SSPN, A2M, KCNMA1, CLIC2, APOE, RGS5, PRAME, PEG3, VTCN1, CSTA,
RGCC, FLT1, CPB1, SPON2, CILP, MAN1A1, CCL18, EGFL6, PCOLCE, SERPING1, MFAP5, JAG1, ARHGAP25, IFI6, CHODL, VSIG4, CHST1, TWIST1, SCGB2A1, DHRS3, GJA1, BCL11A, NCF2, ZNF264, MMP9,
FPR3, PTGER4, TOX, ERBB4, GPNMB, CD74, EGR1, LRRC17, STC1, ASPN, TCTN1, ANGPTL2, LAMP3, NR4A2, PCLO, BHLHE41, ZNF91, IL1A, PLD3, TPSAB1, NTS, MSR1, ITGA4, KCNJ2, PLTP,
COXFA4L2, SELENOP, CXCR4, FST, SPDEF, H2BC5, ANO1, TMT1A, FMO2, SPRY1, C1QB, VSNL1

Down-regulated or lower (72):
ABL1 ADGRG2 AHNAK AMD1 ARF6 ASCC3 AURKA BLCAP CCNA2 CENPA CRISPLD2 CSRP1 CYP1B1 CYTH1 DKK1 DLC1 DNAJB1 EIF4E EMP3 GLOD4 GRSF1 HMGCS1 HMOX1 HNRNPA1 HNRNPD
HNRNPDL HOXA10 HOXA5 HOXC6 HSPA8 IGFBP4 KEAP1 KRT10 KRT7 LASP1 LDLR MBNL1 MELK MET MRPS2 MYO10 NEK7 NNMT PCNA PLK1 POLE2 PSMG1 RCHY1 RPL36AL SACS
SERBP1 SLC7A1 SMC4 SPTLC2 SRSF3 SYNCRIP TBC1D4 TIMM9 TIPARP TOP2A TPM1 TPX2 TRAM2 TRAPPC3 TSPYL5 TUBB3 TUBB4B TXLNA UBE2S USP1 USP22 VAPA
